Organism: Homo sapiens
Source: Harmonizome dataset Tahoe Therapeutics Tahoe 100M Perturbation Atlas
Set type: drug perturbation
Association: gene-drug perturbation associations by differential expression of gene following drug perturbation
Measurement: gene expression by RNA-seq

Increased expression (100):
GAPDH, HSP90AA1, VIM, PTMA, TOP2A, HSP90AB1, IGFBP3, PABPC1, HILPDA, FTL, SLC2A3, EIF1, WAC, POTEF, HNRNPC, ESYT2, RPS3, TPX2, HNRNPU, DTNA, TXNRD1, PNISR, ANXA1, YBX3, NUP58,
TAF1D, RPL23, ARIH1, SEC23A, CBX3, NPM1, USP3, CKAP5, NGLY1, RPLP2, TMEM41B, TPI1, TOP1, RACK1, FTH1, CALR, KDM2A, NPTN, RTN4, GARS1, CSNK1A1, EIF2S2, HJURP, BASP1, TAGLN2,
IFIT2, SETD5, CBFA2T2, SQSTM1, YWHAZ, LOC102724023, RPL32, TCEA1, PEAK1, NAMPT, PIKFYVE, B2M, RPLP1, HSPA9, ADM, RPS21, MORF4L2, NOP58, MAP4K5, HSPA5, MYLIP, SRSF11, WDR43, RCOR1, KIF5B,
PUM2, EEF1D, HSP90B1, UBE2B, GOLGA4, QKI, TUBA1B, TOP2B, RPL12, RAB7A, RAB2A, RAB10, CRY1, FOXO3, RPS17, CXCL8, SPAG9, ERO1A, ARL6IP1, HMMR, INSIG1, CKAP2, RPL15, CELF1, MKI67

Decreased expression (100):
- SMYD3 (SET and MYND domain containing 3)
- RORA (RAR related orphan receptor A)
- RAD51B (RAD51 paralog B)
- ZBTB20 (zinc finger and BTB domain containing 20)
- OSMR (oncostatin M receptor)
- TAS2R14 (taste 2 receptor member 14)
- HMGA2 (high mobility group AT-hook 2)
- N4BP2L2 (NEDD4 binding protein 2 like 2)
- MBD5 (methyl-CpG binding domain protein 5)
- AHNAK (AHNAK nucleoprotein)
- FMNL2 (formin like 2)
- ANO6 (anoctamin 6)
- ZC3H12B (zinc finger CCCH-type containing 12B)
- ATM (ATM serine/threonine kinase)
- FER (FER tyrosine kinase)
- SEMA3A (semaphorin 3A)
- THSD4 (thrombospondin type 1 domain containing 4)
- BCKDHB (branched chain keto acid dehydrogenase E1 subunit beta)
- IMMP2L (inner mitochondrial membrane peptidase subunit 2)
- UBE2E2 (ubiquitin conjugating enzyme E2 E2)
- TGFBR2 (transforming growth factor beta receptor 2)
- PRH1 (proline rich protein HaeIII subfamily 1)
- HDAC9 (histone deacetylase 9)
- DSCAM (DS cell adhesion molecule)
- CD44 (CD44 molecule (IN blood group))
- PLOD2 (procollagen-lysine,2-oxoglutarate 5-dioxygenase 2)
- LRRC49 (leucine rich repeat containing 49)
- PHLDB2 (pleckstrin homology like domain family B member 2)
- SPTAN1 (spectrin alpha, non-erythrocytic 1)
- LOC112694756 (uncharaterized LOC112694756)
- USP34 (ubiquitin specific peptidase 34)
- IGF1R (insulin like growth factor 1 receptor)
- SVIL (supervillin)
- BPTF (bromodomain PHD finger transcription factor)
- DDX5 (DEAD-box helicase 5)
- SMAD3 (SMAD family member 3)
- SH3KBP1 (SH3 domain containing kinase binding protein 1)
- PTK2 (protein tyrosine kinase 2)
- SEMA4B (semaphorin 4B)
- MAP3K5 (mitogen-activated protein kinase kinase kinase 5)
- CENPP (centromere protein P)
- NT5E (5'-nucleotidase ecto)
- RERE (arginine-glutamic acid dipeptide repeats)
- SEMA3C (semaphorin 3C)
- MAPKAP1 (MAPK associated protein 1)
- ITPR2 (inositol 1,4,5-trisphosphate receptor type 2)
- RANBP17 (RAN binding protein 17)
- CDKAL1 (CDKAL1 threonylcarbamoyladenosine tRNA methylthiotransferase)
- ARHGEF12 (Rho guanine nucleotide exchange factor 12)
- FBXL17 (F-box and leucine rich repeat protein 17)
- ARHGEF28 (Rho guanine nucleotide exchange factor 28)
- VPS13A (vacuolar protein sorting 13 homolog A)
- TBC1D5 (TBC1 domain family member 5)
- FMN1 (formin 1)
- BRIP1 (BRCA1 interacting DNA helicase 1)
- ERCC6L2 (ERCC excision repair 6 like 2)
- EFNA5 (ephrin A5)
- FBXL7 (F-box and leucine rich repeat protein 7)
- EXOC4 (exocyst complex component 4)
- GPATCH8 (G-patch domain containing 8)
- MYO9A (myosin IXA)
- ARL15 (ARF like GTPase 15)
- SDC4 (syndecan 4)
- PRELID2 (PRELI domain containing 2)
- TLK1 (tousled like kinase 1)
- VCL (vinculin)
- DERA (deoxyribose-phosphate aldolase)
- SCAPER (S-phase cyclin A associated protein in the ER)
- AEBP2 (AE binding protein 2)
- HLA-C (major histocompatibility complex, class I, C)
- TEAD1 (TEA domain transcription factor 1)
- MACF1 (microtubule actin crosslinking factor 1)
- PHF3 (PHD finger protein 3)
- MON2 (MON2 regulator of endosome-to-Golgi trafficking)
- COMMD10 (COMM domain containing 10)
- RNF213 (ring finger protein 213)
- KMT2A (lysine methyltransferase 2A)
- ATG7 (autophagy related 7)
- SYCP2 (synaptonemal complex protein 2)
- ASAP1 (ArfGAP with SH3 domain, ankyrin repeat and PH domain 1)
- FBXL2 (F-box and leucine rich repeat protein 2)
- SCD (stearoyl-CoA desaturase)
- RAI14 (retinoic acid induced 14)
- SLC38A2 (solute carrier family 38 member 2)
- FAF2 (Fas associated factor family member 2)
- NFE2L2 (NFE2 like bZIP transcription factor 2)
- TPT1 (tumor protein, translationally-controlled 1)
- ASCC3 (activating signal cointegrator 1 complex subunit 3)
- BABAM2 (BRISC and BRCA1 A complex member 2)
- KHDRBS1 (KH RNA binding domain containing, signal transduction associated 1)
- HNRNPA2B1 (heterogeneous nuclear ribonucleoprotein A2/B1)
- DIDO1 (death inducer-obliterator 1)
- GNAQ (G protein subunit alpha q)
- ZNF721 (zinc finger protein 721)
- SOD2 (superoxide dismutase 2)
- UTRN (utrophin)
- KIAA1328 (KIAA1328)
- AKAP13 (A-kinase anchoring protein 13)
- BBS9 (Bardet-Biedl syndrome 9)
- PCNX2 (pecanex 2)

Gene list: Auranofin_SW 1271
Auranofin perturbation in SW 1271 cell line (Tahoe Therapeutics)
